BD-62-ZF67_0.01uM
Homo sapiens, Harmonizome dataset NIBR DRUG-seq U2OS MoA Box Gene Expression Profiles

Dose=0.01uM, Halobetasol Propionate, Antiinflammatory Drugs targeting NR3C1 (Novartis, 6918178)

Link: https://pubchem.ncbi.nlm.nih.gov/compound/6918178
Set type: drug perturbation
Association: gene-drug perturbation associations by differential expression of gene following drug perturbation
Measurement: gene expression by RNA-seq

Increased expression (9):
- SCNN1A (sodium channel epithelial 1 subunit alpha)
- TRIM56 (tripartite motif containing 56)
- MT2A (metallothionein 2A)
- SH3BP4 (SH3 domain binding protein 4)
- GMPR (guanosine monophosphate reductase)
- DDIT4 (DNA damage inducible transcript 4)
- SERPINE1 (serpin family E member 1)
- CASTOR1 (cytosolic arginine sensor for mTORC1 subunit 1)
- NDUFS3 (NADH:ubiquinone oxidoreductase core subunit S3)

Decreased expression (11):
KRTAP2-3 MPP2 STK11IP CDC42EP1 PLEKHG3 SIGMAR1 CACNB3 TELO2 SEC14L1 MAF RGS19
